tropicamide-3619
Homo sapiens, Harmonizome dataset CMAP Signatures of Differentially Expressed Genes for Small Molecules

Set type: small molecule perturbation
Association: gene-small molecule associations by differential expression of gene following small molecule perturbation
Measurement: gene expression by microarray

Increased expression (98):
IFIT1 IL1RN CSF1 ZNF76 ROBO4 CCL19 PLIN2 PLLP ZNF224 DEFA4 ZSWIM1 PDE4DIP NPY2R SNRPN PIGR LLPH TEX15 FLOT1 ZFP64 EMP1 OAS1 CAPN6 GRM1 ABCC3 NUDT11
CDC14A GPR52 RPS4Y1 RASIP1 DUX1 LMTK2 KLHL29 SIM2 TACR3 ATN1 MRTFA SRCAP DRD1 IFI27 PSCA ICA1 GDF2 SLA SIT1 RUBCNL RHO MAPT SPOCK3 LDB3 IFITM1
ANP32A-IT1 ATXN7L1 MAFB ERCC2 PAX1 ZNF230 ALOX5 SMPD1 CAV3 PFKFB2 IL11RA OR1A1 LMX1B FOSL2 IFI6 SLCO1B1 CDH2 LRRK1 SLC9A8 KCTD12 SLC17A9 COL19A1 PCDH1 OAS3 TTLL4
PHLPP2 PBXIP1 ZNF639 DZIP1 CD22 SNX1 COL7A1 RAB3B CTNS EFNB3 DMBT1 WDR62 CACNA1I HTR3A GJA8 FOXA2 SYCE1L ASAP3 CLCF1 TDRD3 SCUBE3 MAB21L1 AFF2

Decreased expression (98):
INKA2, SLC38A12, TMEM209, TGFBR3, GPR21, SH2B3, STON1, PPP5C, INPP5J, CNR2, ATP8B2, ERN1, THRAP3, TUBA4B, KANSL1L, DIO1, DEPDC5, TBKBP1, FGL1, SLC8B1, ITPKB, COX6A2, SMPD2, PSKH1, S100A4,
FGF23, TLR2, VAX2, FADS2, OR7E156P, SGCE, PGR, BIRC7, VN1R1, SLN, APOBEC3C, NCALD, ZNF34, TNFSF9, HP1BP3, YY2, GAMT, NBEAL2, GNAZ, LONRF3, HTR1E, CXXC4, CEND1, ZBTB48, MMP15,
SLC5A5, EPHB3, CENPO, MTA2, DYRK3, CFAP70, IL12RB1, TARP, C11orf21, PADI1, CAMK4, BMP10, OR2B6, NUDT18, TRAPPC14, CFAP44, RPL10L, FBXW12, TOP6BL, SCD5, HOXC5, PLEKHO2, LOXL3, MOB3B, ZNF510,
GTF2I, H4C6, KLF3, ZFP37, EXOC6B, WARS2, ZIC3, DOK5, CCDC68, ZNF480, KRT9, ZNF665, IRF6, VASH1, CD3D, LIME1, EHMT1, CPNE7, MMP17, RNF43, GRTP1, TSC22D4, C14orf93
